Organism: Homo sapiens
Source: Enrichr library LINCS L1000 Chem Pert
Set type: genes differentially expressed after treatment with a drug or compound
Resource: https://clue.io/

Up-regulated or higher (18):
AAGAB ADRA1A ALDOC APRT CAPRIN1 CCND2 CD24 CD3G CD7 CPOX FAM234B FZD2 GLRX HESX1 IL16 INSL6 ITGA10 TNFRSF11B

Down-regulated or lower (6):
- CORO1A (coronin 1A)
- KDM3A (lysine demethylase 3A)
- ELOVL6 (ELOVL fatty acid elongase 6)
- CRY2 (cryptochrome circadian regulator 2)
- CDHR1 (cadherin related family member 1)
- ARHGAP35 (Rho GTPase activating protein 35)

Set: CPC001 VCAP 24H-selinidin-10.0
